# NYNRIN

Organism: Homo sapiens
Source: CM4AI KOLF21J CRISPRi Gene Perturbation Atlas, Harmonizome

Up-regulated genes (239):
PDK4, RGPD4, TNFRSF14, C3orf22, GNG8, VWA3A, ZNF490, JSRP1, AQP7, ZNF703, TRADD, TNFRSF6B, MAP4K2, OR2B6, TMEM18, PTPN22, MILR1, GABRD, ALDH3A1, GPR75, ACSL5, CLDN14, NLRP9, HSD11B2, NOTCH2NLR,
CACNG1, RASGEF1B, GSTO1, OR52A5, GOLGA6L4, KRT17, SALL4, ST8SIA6, C9orf152, HMGCS2, HBA1, STRC, OLIG3, CAPN8, DMP1, SLC36A3, FNDC7, TNPO1, ZNF503, CCBE1, TMEM59L, BPIFB1, ADGRA1, PTGR3, FCER2,
DIABLO, TAPBPL, MYOZ2, NLRP3, MB, NXF2B, SHC4, CBY3, GLUD2, PPM1A, PCDHGA7, EVI2A, DNAJC22, ERP27, SIM2, GCAT, FAM219A, ABCG5, TMA7B, HES3, GH2, ENDOV, SNTN, GHRH, IL36G,
SPATA46, DDX43, GLRA1, MARCHF8, CARNS1, CD160, PRSS54, CFAP206, PCDHA2, SLA2, OR52N2, ANKRD30B, PHOX2A, TTLL2, GDF9, ZNF831, LY96, ACVR1B, FICD, FAM25A, CDH10, TAS2R31, PGA4, LRRC7, SPDYE2B,
TUBB1, OAZ3, SRGN, AWAT1, CYP26A1, STK16, CHAD, KIAA1755, ISL1, PRSS21, BMX, PLVAP, MDFIC2, POLH, NMUR1, GNGT1, BCL2L15, ITGB7, CIROZ, DUSP4, NOTCH2NLB, ANGPTL5, NRN1, LY6S, CTAGE9,
CD3E, HDHD5, INSYN1, GOLGA6C, SPEN, A1CF, RTN4RL1, RSPO2, GPR26, GCSAML, HES5, GABRR3, NCAPD3, SLC6A19, KCNE4, FAM181B, PIP5K1B, TTC36, ZNF157, TECTB, MDK, PLA1A, GOLGA7B, HAL, KCNA7,
ASCL3, MASP1, SLC6A4, PSMB9, MFSD2A, TMEM185A, COL28A1, ENTPD3, AGXT2, NPIPB8, QTRT1, NANOGNB, PTGER2, KCNAB3, PLBD2, ENPP7, LOC124903372, LGALS4, OBP2B, WDR64, ADGB, ARMH2, CTXND1, SYNE4, CLEC2A,
CHRD, HMX3, SMIM45, IL12RB1, TMEM107, NR1H4, TNFAIP3, POLM, LRRC2, ORM1, SMPD1, CABP4, GATA4, IQCB1, LRG1, CNTF, TXLNG, ANKRD55, ATP13A4, ZMYND10, NLRP10, CNIH3, SPINK13, OR1A1, PNLIPRP1,
HEPHL1, DHCR24, MFSD8, IDI2, PCDHA3, BDKRB1, TMEM231, PRB1, CD1C, ANGPTL3, RNF39, SLC44A4, NEU3, NAPSA, CYP4A11, PROC, KRABD5, FAHD2B, ZNF750, CHST8, FAM78A, OR2AT4, SLX1A, C5AR2, PROX2,
CA1, C1orf159, ELMOD3, NPSR1, S100A1, ECM1, OLA1, DCDC2B, CD5, HGH1, MAGEC3, SLC52A1, NTRK1, TMPRSS4
